Organism: Homo sapiens
Source: CM4AI KOLF21J CRISPRi Gene Perturbation Atlas, Harmonizome

Up-regulated genes (255):
A1CF, ACSM1, ADAM29, ADH7, AGBL4, AHSG, AKR7A3, ALDH1L1, ALOXE3, ANKRD1, ANO7, APLN, APLNR, ARHGAP17, ART4, ASIC4, ATP5F1D, ATP5IF1, ATXN2, B3GNT3, B3GNT8, BCL2L15, BCL6, BTN3A2, BUD31,
C11orf87, C19orf85, C9orf50, CA9, CACNG2, CALR, CAPN9, CATSPERD, CAV1, CCDC86, CCL27, CCNB3, CD1D, CDH22, CDK5R2, CENPW, CEP170, CEP57, CES4A, CFAP47, CHCHD1, CHCHD2, CHI3L1, CLDN9, CLTA,
CNR2, CNTNAP4, COPA, CPLX1, CPNE4, CRAT, CRYBB3, CTRC, CXCL14, CXCL16, CYCS, CYP3A4, DRP2, DUOXA1, EFCAB6, EIF4E1B, EMCN, EPS15L1, ERG28, ERICH4, ERMN, FAIM2, FAM131A, FAM228A, FAM229A,
FAM90A11, FARP1, FBXO40, FGF6, FITM1, FOXD1, FOXE1, GARIN6, GATA1, GCLM, GCOM1, GCSAM, GDF10, GH1, GJB1, GLB1L, GNG8, GPR101, GPR35, GPR68, GPT, GRIN1, GRM8, HBA1, HDC,
HES4, HIGD2B, HMCES, HPGDS, HSPA1L, HSPB6, IFI27L1, IFIT1B, IGSF22, IL23R, IRX1, ISLR2, ITGA8, ITGAM, ITPKA, KCNT1, KHDC3L, KIF2C, KISS1, KLF1, LAMA2, LBR, LCN12, LGI1, LILRB3,
LILRB5, LIMS4, LOC124904542, LORICRIN, LVRN, LY6G5C, LY96, MAML3, MARCHF10, MARK3, MDFIC2, MED11, MEIOB, MESP1, MIA, MIB2, MSANTD1, MYH13, NAA11, NDRG1, NEFL, NEUROD2, NKPD1, NLRP10, NLRP3,
NMUR1, NOP9, NPIPA8, NQO1, NUTM2D, OR2A25, OR2A5, OR4M2, OR5V1, OR8D4, OTUB1, OVOL1, OXER1, PABPC1, PAX5, PCDH8, PCDHB11, PHYHIPL, PIGS, PLAAT3, PNLIPRP2, PNMT, PRKAG2, PRM1, PRR33,
PRR4, PRRX1, PSMA4, PSMC5, PUF60, RAB42, RAF1, RBBP6, RGPD3, RGS8, RHNO1, RHOXF2, RIN1, RNF121, ROMO1, ROPN1B, RTL9, RTP3, RUMY1, SIMC1, SINHCAF, SIX1, SKOR2, SLA2, SLAMF6,
SLC22A12, SLC22A8, SLC22A9, SLC25A47, SLC26A6, SLC39A12, SLC48A1, SLC6A15, SLITRK1, SMIM17, SMIM32, SPDYA, SPRR1B, SQOR, SQSTM1, SRMS, ST6GALNAC3, STXBP4, SYT12, TBC1D28, TBC1D3L, TBCC, TEKT1, TESPA1, TMEM14C,
TMEM212, TMPRSS12, TNS4, TPH1, TPRX1, TRAF7, TREH, TRPC5OS, TTC24, UBAC1, UBE2A, UBQLN2, UQCRC1, VAV1, VN1R1, VPS13A, VSTM1, VTI1A, YJU2, ZAP70, ZAR1, ZBTB2, ZCCHC18, ZFP36, ZKSCAN2,
ZMAT2, ZNF22, ZNF492, ZNF606, ZNF804B

Silenced gene: RIC8B
